NPBWR1 knockdown 96h HT29
Homo sapiens, Enrichr library L1000 Kinase and GPCR Perturbations

Set type: genes differentially expressed after knockdown, knockout, mutation or overexpression of the named gene
Resource: https://clue.io/

Up-regulated or higher (300):
ABCC2, ACTR6, ADAM22, ADAM30, AIPL1, AKAP1, AMT, ANKRD40, ASB13, ASIC3, ATN1, ATP5F1C, ATP5PF, ATP8A1, ATXN8OS, AVPR1A, B2M, BACH2, BBS9, BFAR, BICC1, BLTP1, BMP6, BTG3, C11orf58,
C6orf62, CACNA2D1, CAMK1G, CARS1, CASQ2, CAVIN1, CCHCR1, CCL25, CD83, CD9, CDC50A, CDK8, CDKAL1, CEP104, CEP41, CETN1, CFAP46, CHN2, CHRNA10, CHST5, CHTOP, CIAO1, CKS2, CLCN3, CNR2,
CNTFR, COL19A1, COL5A3, COLEC10, COLQ, COX6A2, CRNKL1, CSNK1G3, CYLD, CYP26B1, CYP2U1, DDX31, DDX50, DGUOK, DIAPH2-AS1, DLX4, DMAC2L, DOP1A, DRC3, DTNA, DUSP2, DYRK4, EDAR, EFCAB6, EIF1AY,
EIF3M, ELOA2, EPB41L1, ERBIN, EXOC7, F2RL2, F7, FAAP24, FAM182B, FANCE, FANCF, FARP1, FGF16, FGF20, FGF22, FGF9, FIG4, FSTL3, GABRA6, GALR2, GEMIN6, GIN1, GNAT2, GNB5, GPR132,
GPR6, GRHPR, GRIK3, H3C12, H6PD, HDAC9, HDLBP, HLA-C, HPX, HSPB7, HTR2C, IDH3A, IFNA7, IGSF1, IL10RB, INSL5, IRAG2, ITGA5, ITIH4, ITPK1, KAZN, KCNE5, KCNJ10, KIR2DS4, KLHL12,
KPNA6, KRT34, LATS1, LGALS13, LHPP, LINC00312, LINC00652, LOC100093698, LOC100506162, LOC257152, LOC441601, LOC57399, LPAL2, LRP6, MAMLD1, MAP2K5, MAS1, MBTD1, MC5R, MED17, MEPE, METTL25B, MID1IP1, MINK1, MMP27,
MMRN2, MPIG6B, MTCL1, MTM1, MTNR1A, MTO1, MTSS2, MUSK, MVP, MXRA8, MYC, MYLK3, NCF4, NDUFAF4, NEK1, NEO1, NEUROD2, NME1, NOC4L, NOP16, NPC1, NPVF, NR2C2, NTRK2, NUDT7,
NUMA1, OGDHL, OGFRL1, OLIG2, OR10H3, OR12D3, OTUD7B, PABPC1, PALS2, PARP3, PCDHGA1, PCDHGC3, PERP, PGAP6, PHF3, PHLPP1, PI4K2A, PITPNB, PLCH1, PMFBP1, PNPLA4, POLM, POM121L9P, PON1, PPP1R9A,
PRDM14, PRELP, PRMT2, PSG7, PSMD13, PSMD9, PTGIR, RAB6B, RALGDS, RASSF2, RBM12B, RBM3, RECQL5, RFX1, RHBDF1, RNF13, RNF220, RPL4, RPS6KA6, RRP9, SAP30, SCAND2P, SCGN, SCUBE3, SEC14L3,
SERPINE1, SETDB1, SH3GL3, SIGLEC6, SIRT5, SLC19A4P, SLC1A7, SLC2A9, SLC35A5, SLC44A1, SLC4A3, SLC50A1, SLF2, SMARCA2, SNRPN, SNX27, SOX2, SPATA6, SPATA6L, SPG11, SPIDR, SPN, SPON1, SPP1, SPRED2,
SQOR, SS18L2, STAB1, STIM1, STX10, STX4, STXBP2, TACR1, TAF12, TASP1, TBC1D30, TBC1D5, TMEM183A, TNF, TNFRSF4, TNNI1, TNR, TOM1, TPCN1, TRABD, TRHR, TRIM46, TRPC7, TTC13, TTC33,
TUB, TWNK, TXLNA, UBFD1, UBR2, UFM1, ULK4, URB1, UTP6, VAMP4, WDR1, WDR33, WIZ, WNT7A, XRCC2, YKT6, ZMYM2, ZMYM3, ZNF132, ZNF235, ZNF248, ZNF430, ZNF764, ZSCAN18, ZZZ3

Down-regulated or lower (300):
ACAA2 ACSL1 ACTB ACVR1B ADAMTS7 ADCY8 ADCYAP1 ADNP AIF1 ALG3 ALS2CL ANK1 ANKH AREL1 ARHGEF10L ARL2BP ARNT ATF5 ATF7IP ATOSB ATP6V0D1 ATXN2L BAIAP3 BTNL3 BZW2
C10orf88 CABP1 CACNA1S CACNB3 CAMK1 CAND2 CCDC181 CD3E CDC7 CDIPT CDKL5 CDX4 CEP152 CHRNA4 CINP CIRBP CLCC1 CLDN4 CNGB1 CNPY2 CPLX2 CPNE6 CPNE7 CPTP CRABP2
CRHR2 CRMP1 CSNK1G1 CYREN DAGLA DCBLD2 DDAH1 DDX17 DEK DERA DGKQ DNAJC13 DNAJC9 DOHH DPY19L1 DSTN DSTYK DVL2 E2F6 EBNA1BP2 ECHDC3 EEF1AKMT2 EHMT2 EIF1B ERBB3
ERCC6L ETAA1 FAAH FAM13B FAM89B FBXO3 FDFT1 FIS1 FOXL1 G3BP2 GABRB3 GCC2 GHRHR GHSR GMEB2 GNL3LP1 GNPDA1 GPAA1 GRIN2C GTF2H4 H2BC13 HAND2 HAUS7 HEBP1 HECW1
HEYL HLA-DQB2 HLA-DRB6 HMGB3 HMGN2 HNRNPH1 HOXC11 HOXD9 HTR7P1 IFNAR2 IGF2BP2 IGLV4-60 IL33 IQSEC2 IRAK3 ITGAE KIAA1661 KIF5C KRT3 KRT37 LAMTOR2 LCE2B LDOC1 LGALS9 LIMK1
LINC00588 LOC100506935 LRRC14 LYL1 MAN1A2 MAPK13 MAPK8IP2 MAPKAPK3 MDFIC MED25 MED27 METTL3 MMP24 MSL3 MUC6 MUC8 NCF1C NCKAP1 NCKAP1L NCOR2 NCS1 NETO2 NEU3 NGF NPAS2
NPFF NPPC NSL1 NUP93 OPRD1 OR3A2 OR52A1 PACSIN2 PAK2 PALB2 PARP1 PARP4 PARVB PBRM1 PBX2 PEX14 PEX6 PHC1 PHTF1 PICK1 PITX3 PIWIL2 PKD2L1 PKLR PLCB1
PLEKHH3 PLXNA1 PMS2P1 PMS2P3 PNPLA3 PNRC1 POGLUT1 POLR2B POLR2I PPFIA3 PPP1R17 PPY2P PRCP PRDM16 PRKAR1B PROS1 PSKH1 PTGES PTPA PTPRN PUS7 PYGO1 RAB36 RAD54B RANBP3
RAX RBM17 REST RETN RFX3 RGS7 RHBG RING1 RMI1 RND1 RND3 RPH3A RPL13P5 RPL41 RPL7A RPL9 RTRAF RXRG SARS2 SCCPDH SCMH1 SCN2B SCNN1G SCPEP1 SEC62
SEMA4F SERPINA10 SERPINB10 SF3B3 SH3BP1 SH3GL1 SHOX2 SLC11A2 SLC12A4 SLC19A3 SNCB SNRNP25 SNTA1 SOBP SOX4 SPAG5 SPANXC SPATS2 SPIN1 SRRT SRSF3 SSBP3 SSTR3 SURF2 SVEP1
SYN1 TACC2 TAF9 TAOK2 TBC1D2B TBL1Y TBPL1 TBX1 TFDP2 TGOLN2 TLE1 TMCC1 TMED9 TMEM106C TMEM147 TMEM151B TMEM184B TMT1A TNFRSF21 TNS4 TONSL TOP3A TP53BP2 TTC21B TTC9
TUBD1 TUBG1 TUBGCP5 TYW1 UBASH3A UBE2M UIMC1 ULK1 UNC13A USP1 USP46 VPS8 VSX1 WDR55 WNT8B WRAP73 WRN ZDHHC17 ZFP69B ZGPAT ZKSCAN3 ZMYND11 ZPR1P1 ZSCAN32 ZSCAN5A
